Organism: Rattus norvegicus
Source: Enrichr library DrugMatrix
Set type: genes differentially expressed in rat or human cells and tissues after a compound
Resource: https://ntp.niehs.nih.gov/drugmatrix/

Up-regulated or higher (265):
Ifrd1 Rybp Cldn7 Cyp3a9 Dynll1 Slc5a1 Zfp598 Bicra S100g Muc17 Ptpn11 Fos Tagln2 Tram1 Nedd4 Nomo1 Serp1 Tppp3 Kdelr3 Cdh17 ELA2 Ifngr1 Baat Cyp1a1 Enpp3
Tmod1 Capn15 Tmem183a Ezr Dusp7 As3mt Ada Napg Zfand6 Rps7-ps20 Acsl5 Nptxr Epcam Adora3 Stard7 Uba2 Mrps5 Bpnt1 Rpl23 Txnip Wbp1l Bzw2 Cdc42 Hrg Cpb1
Akap8 Ube2j2 Tmod3 Prpf39 C9h2orf69 Lad1 Trak1 Pdpk1 Ndufs7 Mal2 Itgb1 Pttg1ip Rrp1 Ibsp Cdkn1a Fem1b Grk2 Glod5 Araf Rheb Sypl1 Agpat4 Ets2 Ran Vdac2
Slc20a1 Vdr Inhbe Plpp5 Syvn1 Hnrnpm Rfk Rps8 Acox1 Mgp Lgals3 Rbis Nme1 Cipc Ube2v2 Tspan8 Rnase4 Rbm3 Prkg2 Amfr Pgk1 Ubl3 Hmga2 Actr10 Spsb1
Mme Clpx Pla2g1b Pecr Psma2 Jchain Glul Slc12a2 Net1 Nudt4 Mmp2 Cd2bp2 Pmp22 Ybx3 Atp5f1a Rpia Inpp5b Ldha Pklr Camk2b Clta Sec11c LOC366772 Fat1 Gsta2
Msl2 Sec23b Park7 Pcbp1 Tpm2 Slc15a1 Fkbp5 Gpx2 Ivns1abp Ccdc86 Gstp1 Sdcbp Ldhal1 Hmgb1 Arf4 Ppp4r3a Ndrg1 Perp Suclg1 Cdc50b Fzd5 Pabir1 Herpud1 Abhd2 Fibp
Chst10 Gars1 Rab6a Ndufv2 Rere Pcna Dapk1 Paxip1 Timm8a1 Hadhb Anxa2 Csde1 Pitpna Pdcd6 Secisbp2l Tgoln2 Zfp638 Banf1 Dyrk2 Dync1i2 Amy2-ps2 Rnf128 Maf Sulf2 HIAT1
C13h1orf116 Chmp5 Kcna2 Slc3a1 Reep6 Nme2 Mdh2 Ankrd13c Mki67 Vdac3 Clps Sf3b3 Muc13 Hspe1 Zdhhc20 Rps3a Cltc Arfgap3 Gp2 RGD1564906 Ppp1cb Ctrl Atp5mc3 Tm9sf2 Tm4sf4
Rps20 Acadm Tacr1 Tlnrd1 Hspa5 Fbl Akap17a Slc2a5 Papss2 Cdk11bl1 Sparc Rps6 Atp6ap2 Ddc Cela1 Bkgd Sycn Asic3 Bles03 Acsl3 Kdelr2 Popdc2 Snrpel1 Otud4 Itprid2
Tspan3 Litaf Scn4a Nlgn2 Minpp1 Id1 Akr1c14 B3GNT1 Ghdc Mapk6 Cpa1 Faap24 Sert1 Ccnt2 Son Src Med1 Plpp3 Cideb Ephx2 Sctr Coxfa4l3 Rbm25 Dstn Hnrnpk
Zc3h15-ps3 Vps51 Atp2b1 Klf6 Atp1b1 Acta2 Cd63 Cebpd Dsp Krcc1 Vmp1 Elovl1 Hif1a LOC679725 Sorbs1

Down-regulated or lower (335):
Abcc6, Acaa1b, Acaa2, Acadl, Acads, Acadvl, Acp5, Acp6, Adh1c, Agpat2, Aifm1, Ak3, Akr1a1, Aldh18a1, Aldh3a2, Anapc2, Aph1a, Apoa1, Arap1, Arf5, Arpc1a, Atp5f1c, Atp5f1d, Atp5mc1, Atp5mc2,
Atp5mf, Atp5pb, Atp5po, Atp6v1c1, Bag6, Bloc1s2, Bola1, Bola3, Bri3, Bsg, Bst1, C1qa, C1qb, C1qc, C5h1orf210, Calm3, Ccdc12, Cd302, Cd53, Cd74, Cdhr5, Cdipt, Cdk9, Cfl1, Ciao2a,
Cib1, Cisd1, Cisd3, Clic5, Clpp, Cmbl, Cnn1, Coa5, Col18a1, Commd6, Copb2, Cope, Cops4, Copz1, Coro1b, Cox14, Cox17, Cox5a, Cox7b, Cpt1a, Crat, Csrp1, Cstb, Ctdsp1, Ctss,
Cuta, Cxcl12, Cyb5a, Cycs, Cyp17a1, Cyp3a18, Dazap1, Dctpp1, Ddx1, Dek, Dhrs11, Dhrs7, Dnajc3, Dnase1l3, Dnpep, Dohh, Dpp4, Dus1l, Eci3, Edf1, Si, Eef2, Ehhadh, Eif2s1, Eif3g,
Eif4a1, Emc3, Enpep, Eps8l2, Espn, Etnk1, Fabp2, Fam120a, Fbxw11, Fbxw5, Fgf9, Flna, Fmc1, Fth1, Fuca1, Fuom, Furin, Gamt, Gda, Gdi2, Git1, Gk, Glmp, Gnb1, Grhpr,
Grpel1, Guk1, H1f0, Hand1, Higd2a, Hmgb2, Hmgn1, Hopx, Hsd17b2, Hspa8, Id3, Igfbp3, Igfbp5, Irf1, Isyna1, Itm2c, Jade1, Jtb, Khk, Pnp, Lamp1, Lamtor1, Lamtor2, Lgals3bp, Lrp1,
Lsp1, Lyz2, Macroh2a1, Maf1, Manbal, Micos10, Mif, Mpc1, Mpnd, Mpp1, Mrpl15, Mrpl16, Mrpl18, Mrpl32, Mrpl52, Mrpl9, Mrps16, Mrps25, Mrps35, Mtarc2, Muc2, Mvd, Mvk, Myh11, Myh9,
Nap1l4, Naxe, Ndufa3, Ndufa5, Ndufb10, Ndufb11, Ndufb8, Nedd8, Nfe2l2, Nherf1, Nubp1, Numa1, Optn, Ostf1, Oxa1l, P4hb, Pbld1, Pdzd11, Pfdn1, Pgls, Pi4ka, Pigr, Pitpnb, Pkib, Plac8,
Plec, Plekha1, Polr1h, Polr2f, Ppa1, Ppan, Ppp1ca, Ppp1cc, Prap1, Prelid1, Prph, Prr15, Prxl2b, Psma4, Psmb10, Psmb3, Psmb7, Psmb9, Psmc2, Psmc4, Psmd4, Psme1, Psme2, Ptpa, Ptpn18,
Pts, Puf60, Pycard, Pyroxd2, Rab11a, Rack1, Raly, Rarres2, Retsat, RGD1561181, RGD1563521, RGD1565157, Rhoc, Rmdn3, Rnaset2, Rnf5, Rnpep, Rnps1, Rpl10, Rpl10a, Rpl12, Rpl32, Rpl39, Rpl6, Rps10,
Rps11, Rps15, Rps19, Rpsa, RT1-Da, RT1-DMb, Rtcb, S100a13, Sae1, Samm50, Sar1b, Scarb1, Scn7a, Scoc, Sdhb, Sec22b, Selenop, Selenow, Sephs1, Serf2, Sertad1, Sgta, Slc16a3, Slc22a18, Slc25a10,
Slc34a2, Slc39a4, Slc7a9, Sod2, Sparcl1, Spcs3, Srd5a1, Srsf5, Stap2, Sult2b1, Swi5, Tagln, Tbca, Tcp1, Tff3, Tfg, Tmed10, Tmed4, Tmem126a, Tmem14c, Tmem176a, Tmem205, Tmem223, Tmem256, Tmem41a,
Tmem50a, Tmem51, Tmpo, Tnc, Tpcn1, Tpt1, Trappc2l, Trappc6a, Trim28, Trir, Trpm4, Trpv6, Tsc22d1, Ttc13, Ttn, Tuba1b, Tubb4b, Tyrobp, Ubl4a, Ubqln1, Ucp2, UGT1A6, Unc45a, Upp1, Use1,
Uso1, Usp3, Uxt, Vkorc1, Vps25, Vps29, Wbp2, Yipf1, Ythdf3, Ywhah

Set: Cisapride-250 mg/kg in Corn Oil-Rat-Intestine-0.25d
